# LJP008 A375 24H-(+)-JQ1-0.37

Organism: Homo sapiens
Source: Enrichr library LINCS L1000 Chem Pert
Set type: genes differentially expressed after treatment with a drug or compound
Resource: https://clue.io/

Up-regulated or higher (80):
- DUSP10 (dual specificity phosphatase 10)
- CPD (carboxypeptidase D)
- AKR1B10 (aldo-keto reductase family 1 member B10)
- H2BC12 (H2B clustered histone 12)
- LGALS3 (galectin 3)
- NQO1 (NAD(P)H quinone dehydrogenase 1)
- PTPRD (protein tyrosine phosphatase receptor type D)
- AGT (angiotensinogen)
- VAT1 (vesicle amine transport 1)
- TXNRD1 (thioredoxin reductase 1)
- DDAH1 (dimethylarginine dimethylaminohydrolase 1)
- SPINT2 (serine peptidase inhibitor, Kunitz type 2)
- MATN2 (matrilin 2)
- MAMLD1 (mastermind like domain containing 1)
- FOSB (FosB proto-oncogene, AP-1 transcription factor subunit)
- ALDH7A1 (aldehyde dehydrogenase 7 family member A1)
- ID2 (inhibitor of DNA binding 2)
- DDX17 (DEAD-box helicase 17)
- GADD45B (growth arrest and DNA damage inducible beta)
- TRIB2 (tribbles pseudokinase 2)
- MLXIP (MLX interacting protein)
- H1-2 (H1.2 linker histone, cluster member)
- OSBPL10 (oxysterol binding protein like 10)
- SULF1 (sulfatase 1)
- SIK1 (salt inducible kinase 1)
- EZR (ezrin)
- PBX3 (PBX homeobox 3)
- CALM1 (calmodulin 1)
- WASHC4 (WASH complex subunit 4)
- EDNRA (endothelin receptor type A)
- RARRES1 (retinoic acid receptor responder 1)
- CD9 (CD9 molecule)
- SFRP4 (secreted frizzled related protein 4)
- DUSP5 (dual specificity phosphatase 5)
- TACSTD2 (tumor associated calcium signal transducer 2)
- ATF3 (activating transcription factor 3)
- CD24 (CD24 molecule)
- ATP2B1 (ATPase plasma membrane Ca2+ transporting 1)
- LTBP1 (latent transforming growth factor beta binding protein 1)
- ADIRF (adipogenesis regulatory factor)
- EPHA3 (EPH receptor A3)
- HNRNPD (heterogeneous nuclear ribonucleoprotein D)
- HAL (histidine ammonia-lyase)
- TM7SF2 (transmembrane 7 superfamily member 2)
- H2AC6 (H2A clustered histone 6)
- MYO6 (myosin VI)
- ROBO1 (roundabout guidance receptor 1)
- EFNB2 (ephrin B2)
- CRISPLD2 (cysteine rich secretory protein LCCL domain containing 2)
- GALNT3 (polypeptide N-acetylgalactosaminyltransferase 3)
- SLC15A2 (solute carrier family 15 member 2)
- LCN2 (lipocalin 2)
- IFI6 (interferon alpha inducible protein 6)
- THBD (thrombomodulin)
- NEBL (nebulette)
- AKR7A2 (aldo-keto reductase family 7 member A2)
- ADI1 (acireductone dioxygenase 1)
- ZFP36 (ZFP36 zinc finger CCCH-type)
- SCGB1A1 (secretoglobin family 1A member 1)
- BBLN (bublin coiled coil protein)
- UCHL1 (ubiquitin C-terminal hydrolase L1)
- BNIP3 (BCL2 interacting protein 3)
- TBL1X (transducin beta like 1 X-linked)
- H2BC12L (H2B clustered histone 12 like)
- GPX2 (glutathione peroxidase 2)
- LGMN (legumain)
- PLS1 (plastin 1)
- PLAU (plasminogen activator, urokinase)
- CAMK2N1 (calcium/calmodulin dependent protein kinase II inhibitor 1)
- PNKP (polynucleotide kinase 3'-phosphatase)
- VEGFC (vascular endothelial growth factor C)
- EPPK1 (epiplakin 1)
- NTS (neurotensin)
- TLE1 (TLE family member 1, transcriptional corepressor)
- F3 (coagulation factor III, tissue factor)
- GREM1 (gremlin 1, DAN family BMP antagonist)
- ALDH2 (aldehyde dehydrogenase 2 family member)
- PTGS1 (prostaglandin-endoperoxide synthase 1)
- CALCA (calcitonin related polypeptide alpha)
- KDM3A (lysine demethylase 3A)

Down-regulated or lower (58):
- TRIM2 (tripartite motif containing 2)
- IGLV2-23 (immunoglobulin lambda variable 2-23)
- HOXB7 (homeobox B7)
- CLEC2B (C-type lectin domain family 2 member B)
- HLA-DMA (major histocompatibility complex, class II, DM alpha)
- IL27RA (interleukin 27 receptor subunit alpha)
- CTSF (cathepsin F)
- PCOLCE (procollagen C-endopeptidase enhancer)
- CXCL14 (C-X-C motif chemokine ligand 14)
- CTSZ (cathepsin Z)
- GBP2 (guanylate binding protein 2)
- NETO2 (neuropilin and tolloid like 2)
- SLC5A6 (solute carrier family 5 member 6)
- TSPAN4 (tetraspanin 4)
- CALB1 (calbindin 1)
- TCTN1 (tectonic family member 1)
- CCNE1 (cyclin E1)
- IFITM2 (interferon induced transmembrane protein 2)
- IGHM (immunoglobulin heavy constant mu)
- PSMB8 (proteasome 20S subunit beta 8)
- NRN1 (neuritin 1)
- COL4A1 (collagen type IV alpha 1 chain)
- HLA-DQB1 (major histocompatibility complex, class II, DQ beta 1)
- ZIC1 (Zic family zinc finger 1)
- PYCR1 (pyrroline-5-carboxylate reductase 1)
- POLE2 (DNA polymerase epsilon 2, accessory subunit)
- HSPB8 (heat shock protein family B (small) member 8)
- KLF9 (KLF transcription factor 9)
- RCAN1 (regulator of calcineurin 1)
- PDLIM2 (PDZ and LIM domain 2)
- ANGPT1 (angiopoietin 1)
- SORBS2 (sorbin and SH3 domain containing 2)
- DAXX (death domain associated protein)
- SORBS3 (sorbin and SH3 domain containing 3)
- HSPB1 (heat shock protein family B (small) member 1)
- TM4SF1 (transmembrane 4 L six family member 1)
- COLEC12 (collectin subfamily member 12)
- SLC39A14 (solute carrier family 39 member 14)
- MOK (MOK protein kinase)
- IGKC (immunoglobulin kappa constant)
- RGS5 (regulator of G protein signaling 5)
- COL4A2 (collagen type IV alpha 2 chain)
- TRAC (T cell receptor alpha constant)
- SERPING1 (serpin family G member 1)
- SLC16A1 (solute carrier family 16 member 1)
- TLR4 (toll like receptor 4)
- FSD1 (fibronectin type III and SPRY domain containing 1)
- IL13RA2 (interleukin 13 receptor subunit alpha 2)
- SNX10 (sorting nexin 10)
- BEX1 (brain expressed X-linked 1)
- FAM30A (family with sequence similarity 30 member A)
- LGALS3BP (galectin 3 binding protein)
- JADE2 (jade family PHD finger 2)
- STC2 (stanniocalcin 2)
- CCDC86 (coiled-coil domain containing 86)
- IFRD2 (interferon related developmental regulator 2)
- FKBP11 (FKBP prolyl isomerase 11)
- CXCL6 (C-X-C motif chemokine ligand 6)
